Oleic acid_PANC-1
Homo sapiens, Harmonizome dataset Tahoe Therapeutics Tahoe 100M Perturbation Atlas

Oleic acid perturbation in PANC-1 cell line (Tahoe Therapeutics)

Set type: drug perturbation
Association: gene-drug perturbation associations by differential expression of gene following drug perturbation
Measurement: gene expression by RNA-seq

Increased expression (100):
VCL, AKAP12, KCNMA1, HSP90AB1, FNDC3B, MYH9, PITPNC1, TRIO, SFTPA2, EIF4G2, AHNAK, SEPTIN9, SAMD4B, FBL, SMAD3, MACF1, APLP2, HSP90AA1, EEF2, DST, ASPH, HNRNPA2B1, PTK2, LOC112694756, ZSWIM6,
WWTR1, ATXN1, PLEC, TBC1D8, ITGA2, ANKRD11, PLEKHG2, INTS6, JMJD1C, FTH1, NUP98, MYO1E, CENPF, AKT2, HUWE1, PLOD2, EIF4G3, EEF1A1, EIF4G1, ANO6, HERC4, DSCAM, THSD4, NAV2, TRIP12,
SRRM2, SPTBN1, NPM1, HSPD1, SDK1, AGAP1, MYO10, LPP, ARIH1, AKAP13, HIVEP2, RERE, PDE10A, IMMP2L, WNK1, MCL1, NCOR2, YAP1, PRKDC, TPM3, STAT1, CAPZB, KTN1, SOX9, ERBIN,
MED13L, BRD2, PRELID2, ITGB1, HSPA9, MCTP1, PPP6R3, ZFAND3, CTBP2, IPO7, IGF2BP3, DNAJC5, BIRC3, MSN, MKI67, SMG1, HSPA8, PDLIM5, SIK3, PAF1, MYOF, EFNA5, FLNA, ASAP1, RRM2

Decreased expression (100):
HSP90B1, PTMA, VIM, HSPA5, RPS16, TMSB10, RPLP2, SCD, RPL35A, TPT1, RPS3, WSB1, RPL37A, RPL36A, RPS25, RPS24, TMEM41B, EIF1, RPL31, CANX, TAF1D, RPS27A, RPS8, RPS13, RPL28,
RPS29, GOLGA4, MYL12A, CTSD, RPS23, RTN4, CALR, HNRNPH1, GAPDH, RPS19, RPLP1, FTL, CAVIN1, SEC63, EIF3K, RPL38, HLA-B, RPL36, RPS21, S100A6, KPNB1, VDAC1, SERPINE1, HM13, RPS12,
TMEM263, UQCRB, ERGIC1, P4HB, MT2A, SLC25A5, ACBD3, COXFA4L3, RPS14, MYL12B, TMEM123, RPS27, RPL37, IFITM3, WDR45B, NUCB2, RPL26, SLC25A36, LGALS1, RUSC2, MON2, ZMYND8, KDM3A, PTPRF, MORF4L2,
MTDH, SERF2, CD47, CLINT1, RPL34, TRMT112, TOMM20, GFPT1, RPS5, RPL32, SRP54, POLR2L, PPIB, LMAN1, CSTB, MMAB, NME2, RPL9, RPS15, NKTR, GCC2, WASF2, DNAJC3, UGCG, EIF2AK1
